Organism: Rattus norvegicus
Source: Enrichr library DrugMatrix
Set type: genes differentially expressed in rat or human cells and tissues after a compound
Resource: https://ntp.niehs.nih.gov/drugmatrix/

Up-regulated or higher (271):
Abca2, Slc20a1, Smg1, Arf5, Cdc50a, Hk1, Tmem178a, Atp6v1h, Ppfia4, Ywhae, Chgb, Cnot2, Atp5f1a, Cadps2, Cdc42, Nfib, Arl8b, Glcci1, Hipk1, Zfp330, Dock9, Calm2, Dusp5, Tusc3, Inpp5j,
Chd7, Klc2, Notch2, Bsn, Atp5mc3, Rgs8, Stmn2, Rnf122, Slc6a1, Cerk, Pgam1, Dnajc12, Inhbe, Msl2, Canx, Rasa3, Plcxd3, Brpf1, Dusp2, Pan3, Rims1, Sdhd, Tmem65, Rhot1, Pkp4,
Actr10, Ndufs7, Ndfip1, Nrbp2, Schip1, Srsf11, Tsen34, Il16, Ipo7, Rab5if, Copa, Laptm4b, Akt2, Sh3bgr, Ergic1, Scn1b, Dbndd2, Ermp1, Gpm6a, Cdk19, Sfr1, Grin2c, Adora3, Mrps5, Grid2,
Cic, Tacr1, Dab2ip, Trir, Vmp1, Zfp598, Lsm14a, Aifm3, Capn7, Patj, Sdhb, Tspan9, Sorbs1, Abcf2, Trappc13, Mrgprf, Col9a2, LOC494529, Fam237a, Btbd1, Nisch, Usp33, Nop53, Ctnnal1, Mtus1,
Hprt1, Homer3, Ednrb, Efr3a, Cd63, Camk2b, Timp4, Cadm3, LOC100125365, Myh9, Grm1, Fat1, Uba2, Gabrd, Btbd3, Lhfpl6, Mrfap1, Neurod1, Sparc, Ece1, Nefm, Atp1b1, Rbm25, Idi1, Cycs,
Selenof, Syt4, Selenom, Golga4, Tle2, Synj1, Fos, Chkb, Pcbp1, Syne1, Nptn, Tpd52l1, Pax6, Calm3, Lage3, Popdc2, Ppp1cc, Spaca6, Ca8, Sbk1, Mpnd, Slc1a6, Rnf112, Serpini1, Dnaja2,
Rps11, Cyp26b1, Ndufb8, Zup1, Nedd4, Rtl8a, Usp3, Pecr, Ptprr, Sparcl1, Slc12a5, Kmt2c, Septin4, Rad23b, Perp, Tspan3, Rere, Ccni, Vdac2, Reln, Nop10, Rps7-ps20, Sms, Sh3gl2, Ywhah,
Ptpn11, Clta, H1f0, Eif5, Camta2, Scn1a, Zfp638, Cltc, Pnpla2, Fez1, Dlg1, Arxes1, LOC690109, Vsnl1, Eef1b2, Rdh14, Hpcal1, Snrnp27, Tob2, Cd74, Hnrnpm, Tceal8, Ndufa5, Hnrnpk, Inpp5a,
Glod5, Cdkn2c, Kat2b, Itga7, Ikzf5, Ppp2ca, Marchf6, Secisbp2l, Ttyh1, Ank2, Dot1l, Ankrd13c, Stmn1, Cbln1, Dgkg, Pgap6, Rpl23, Nlgn2, Cnksr2, Dapk1, Fam107a, Atp5f1c, Scg5, Ppp1cb, Mxd4,
Hif1a, Map3k12, Nrep, Arl6ip5, Tmem59l, Uqcrh, Fbxw11, Mat2b, Purg, Pabir1, Asic3, Pgk1, Prex1, Zfp219, Vps51, Vegfa, Dlc1, Cxxc5, Irf2bpl, Napg, Snw1, Phyhip, Phpt1, Ube2b, Tardbp,
Calb1, Rmnd5a, Rps8, Ccdc47, Akap17a, Pkib, Aqp4, Mmp2, Trim3, LOC685548, Pip5k1b, Slc25a25, Ndrg4, Cblb, Nap1l4, Acss2, Gpm6b, Arf4, Atp6v1c1, Slc38a2, Wbp2

Down-regulated or lower (329):
Pnck, Mal2, Ndufb5, Gap43, Spats2, Hpcal4, Isyna1, Pdia3, Cldnd1, Bmpr2, Camk1, Sec61a2, Guk1, Tppp3, Pde10a, Ldha, Naxe, Snn, Galnt2, Ldhal1, Gda, Scd2, Gprc5b, Selenow, Baiap2,
Cbx6, Rabep1, Acta2, Kcna2, Lrrc7, Ywhag, Sorbs2, Arpp21, Map1b, Epha5, Plpp3, Npy, Id3, Hspa8, Hrh3, Ppp3ca, Amfr, Selenop, Psmc1, Grm3, Lrrc4b, Arpc1a, Edf1, Scn3b, Prelid1,
Ttyh3, Cyb561, Lamp1, Trappc2l, Cfap36, Vps25, Cyrib, Adra1b, Cdh13, Arid2, Setd3, Pcdh19, Coa5, Camk2a, Rpl39, Impact, Tspyl4, Prps1, Atp5mc2, Fth1, Sptbn2, Map2k5, Lzts1, C19h1orf198, Syt5,
Enpp2, Tyro3, Acsl4, Pmvk, Plp1, Ppp2r5c, Tomm34, Hand1, Lrp1, Cavin3, Rpl6, Chst2, Pgrmc1, Mag, Ppp3r1, Ddx6, Pts, Ubl3, Dzip1, Bin1, Alb, Rtn4, Ap2m1, Tle5, Polr2f,
Mapk1, Babam2, Ptn, Stmn3, Astn1, Itpa, Ppp3cb, Mobp, Slc25a3, Psmc2, Ifngr1, Ppp1r9b, Cfl1, Wdr54, Nme1, Rps15, Tjp1, Coprs, Pi4ka, Mfge8, Dusp3, Ncdn, Nedd8, Smyd2, Abcb6,
RGD1565157, Ptgds, Alas1, Smim7, Trak2, Upf3b, Gstp1, Slc25a33, Igsf11, Gnb1, Mbp, Wdr83os, Rgs4, Map1a, Ibsp, Cacna2d1, Fabp1, Syngr3, Pdrg1, Fbxo2, Ccn3, Itm2c, Ppp1r1b, Fasn, Akr1a1,
Gstm1, Tuba1b, Apoe, Decr1, Csde1, Mcm3ap, Septin9, Crym, Copz1, Nrsn1, Dynll1, Col4a1, Mmd2, Arl8a, Camk2n1, Rps6, Sgta, Aldoc, Pcsk1n, Dzip3, Ccng1, Dus1l, Zfhx4, Cope, Vps4a,
Spns1, Atp5po, Rnd2, Itih3, Ndufaf8, Kcnb1, Evi5l, Rheb, Alcam, Gamt, Cstpp1, Fem1b, Sfxn5, EDG2, Gja1, Cxcl12, Syt17, Wscd1, Atp6v1f, Acap3, Stx1b, Cspg5, Cldn11, Thra, Ca2,
Gdf1, Sh3bgrl3, Rasl10b, Dhrs1, Anapc11, Pip5k1c, Sncb, Bex3, Hpca, Mt3, Ift38, Fkbp1a, Scoc, Tsc2, Gabbr1, Qki, Rpl29, Nudt16l1, Npc2, Bap1, Hdac11, Tmbim6, Nnat, Sptbn1, RGD1561181,
Zfp36l2, Dync1li2, Btbd2, Scg3, Marf1, Slc17a7, Gng3, Psmb3, Psmc5, Nipsnap1, Cept1, Lmbrd1, Pnp, Tmed9, Cabp1, Marcksl1, Ctxn1, Bag6, Chd3, Pkig, Agrn, Gpr88, Trappc2, Galnt16, Ptpro,
Cplx2, Smad5, Gpc1, Gstt3, Bri3, Rab6b, Rex1bd, Ar, Cyp51, Pex2, Mtarc2, Penk, Nsmf, Wsb2, Fn1, Ola1, Nek7, Cx3cl1, Fbh1, Cdip1, Rpl32, Phlda3, Cbln2, Spcs3, Efnb3,
Elfn2, Lin7b, Clu, Plekhb1, Ran, Sulf2, Slc4a3, Nell2, Rpl12, Camk2n2, Adam15, Swi5, Armcx2, Ddn, Fabp7, Fbxo11, Tst, Uqcc2, Sst, Faim2, Spetex2gl1, Slc48a1, Gpr85, Srsf5, Msmo1,
Nap1l1, Marcks, Plec, Urod, Ncald, Git1, Tmem175, Cnp, Enc1, Rtn1, Tac1, Rab26, Uchl1, Ctss, Sae1, Cox17, Gria2, Prph, Nherf1, Sod1, Ppp2r1b, Ptprn2, Sumo3, Meg3, Prkcz,
S100a13, Smim48, Pfdn2, Timp2

Set: Levodopa-1000 mg/kg in Water-Rat-Brain-5d
